Set: CRCGN016_MCF10A.TP53.M_24H:A11
Species: Homo sapiens
Database: Harmonizome dataset Carcinogenome Chemical Perturbation Carcinogenicity Signatures
Description: 1-benzyl 2-butyl phthalate 33.84 um perturbation at 24 h in MCF10A.TP53.M (Carcinogenome)
Set type: small molecule perturbation
Association: gene-small molecule perturbation associations by differential expression of gene following small molecule perturbation
Measurement: gene expression by L1000 assay

Increased expression (5):
ST3GAL5, ZNF586, BMP4, ZNF134, IKBKE

Decreased expression (9):
C2CD5, PRKX, CDKN1B, CMAS, CCNB1, ETNK1, SLC35F2, DYNLT3, CREG1
